# SLC37A1

Organism: Homo sapiens
Source: CM4AI KOLF21J CRISPRi Gene Perturbation Atlas, Harmonizome

Up-regulated genes (229):
ABL2 ACKR1 ACOT12 ADGRF3 AHNAK2 AJM1 AMER3 AMHR2 ANGPTL8 ARHGAP20 ARID4A ASB13 ASCL3 ASCL5 ATOH7 ATP6V0D2 B4GALT7 BBS9 BLNK BLVRA BMPR1A BMPR2 C1orf146 C22orf42 C2CD4A
C2CD4B C9 CAPN3 CATSPER3 CCDC70 CCL25 CCL5 CCNO CCNP CCR8 CD300LF CELF6 CFAP68 CLIP4 CLNK CNOT7 COL4A3 COX8C CPLX1 CRHBP CRPPA CSAG3 CSDC2 CTDSP1 CTSS
CXCR6 CXorf58 CYP3A43 CYP7A1 DDR1 DOCK5 DUSP4 EBF4 ECEL1 EPB41L4A ETV4 FAM177B FAM240A FBP2 FGF21 FHIT FIBIN FKBP2 FLNB FOXI2 GAB2 GBF1 GDF10 GPR35 GPR82
GREP1 GRID2 GSC2 H1-7 H2BW2 HEXB HIC1 HYAL1 IFNK IGFL3 IQCF1 IRX4 ITPRID1 KCND2 KCNN4 KLHL41 KLK4 KLK6 KRT86 LAIR1 LAMP5 LARGE1 LBHD1 LEMD1 LILRB5
LOX LRRC56 LRRC63 LRRIQ3 LST1 LTB LVRN LY6G6C LY6H MAGIX MAS1 MFSD6L MLN MMP10 MTHFD1L MTO1 MUC13 MX1 NDEL1 NEU4 NGB NHLH1 NLRP3 NOTUM NPAP1
NPIPA7 NT5DC4 NTRK1 NUTM2A NYAP2 OOSP4A OR10AG1 OR14A2 OR2A1 OR56B4 PAX8 PCDHB12 PDCD1 PDE4C PHYH PIWIL3 PKP1 PLCL2 PLXDC2 PNLIPRP1 PPM1M PPP1R9A PRB4 PREX2 PRR22
PRR29 PSEN1 PTPN20 PXT1 RAMP3 RAPSN RBP4 REV3L RFPL2 RFX2 RGSL1 RIBC1 RIPOR2 RNF14 ROPN1L RRP36 RSPO3 RTL9 SARNP SCNN1G SDSL SESN2 SGO1 SHD SHE
SLA SLC12A2 SLC1A3 SLC35A4 SLC46A2 SLC52A1 SLC6A18 SLC6A2 SLC6A7 SLC7A9 SMIM45 SMKR1 SMPD1 SMPX SMYD3 SNX29 SOWAHB SPINK1 STAP1 STAT3 STEAP4 STOML3 STX16 SYNRG TAF6
TBC1D3I TBX20 TDRD1 TDRD6 TENM2 TEP1 TEX29 TGFB3 THBD TLR4 TLR9 TM4SF1 TMEM132D TMEM151B TMEM184B TNFSF8 TPSG1 TRIM24 TRPC4 TRPM1 TRPM8 TRPV6 URM1 USH1G WFDC6
WNT9B ZCCHC12 ZFP14 ZNF648
